# Cortex Coexpressed Gene Module 1 PMID17101986

Organism: Mus musculus
Source: Enrichr library HDSigDB Mouse 2021
Set type: gene signatures collected for Huntington's disease research
Resource: https://www.hdinhd.org/

Genes (320):
Atp6v1a, Tagln3, Fgf12, Hivep1, Rnf11, Amph, Ubl4a, Map2k5, Atp6v1h, Wdr13, Srd5a1, Rtn1, Rab11a, Trim37, Casc3, Prdx2, Uqcrc1, Azin1, Atp6ap2, Dlg3, Tbpl1, Myrip, Bnip3, Slf2, Mpc2,
Gatm, Klhdc3, Add2, Morf4l2, Ryr1, Fam107a, Ptprs, Kank1, Xpa, Kifap3, Mmp25, Gnb1, Znhit3, Snu13, Mtmr9, Lrp6, Epha5, Cacnb2, Isca1, Gtf3c1, Rgs7, Slc6a8, Mrpl3, Abhd14a, Got2,
Acat2, Cep170b, Ap3b2, Skap2, Cckbr, Sema6a, Nolc1, Large1, Dmxl2, Pnoc, Ipo5, Kcnj9, Ndufv1, Gpx4, Prkcz, Dpy19l1, Vbp1, Ptpro, Nt5c2, Necap1, Mad2l1bp, Gpkow, Grsf1, Map4, Klkb1,
Ppp1r2, Rtn4, Gipc1, Gnai1, Hmgcs1, Pak3, Atp1b2, Fibp, Syn2, Smarca2, Metap1, Optn, Ndel1, Moap1, Atp6v1e1, Abi2, Oxct1, Stx12, Dip2c, Rwdd2a, Plxna2, Tm2d1, Lpin1, Ccdc28a, Hexa,
Map2, Add3, Map1b, Prkcb, Ube2g1, Cyfip2, Rap2b, Kif17, Timm17a, Ids, Rab40b, Gabrb3, Psme3, Ndufs4, Prepl, Atxn10, Fam234b, Dync1i1, Ttc3, Macir, Arhgap44, Mxi1, Pak1, Skp1, Sec23a,
Calm1, Get1, Blvra, Hagh, Slc1a1, Polr2f, Eif1b, Pex11b, Ddx1, Scg5, Prkci, Ank2, Noc2l, Wasl, Map2k1, Clk3, Ndufv2, Cops5, Aak1, Cryz, Rab1a, Hps1, Elovl5, Nebl, Kif3a,
Dnaja1, Rtf1, Hlf, Mtor, Ppp5c, Lrpprc, Psmc6, Zhx2, Nkrf, Vamp2, Zrsr2-ps1, Gfap, Taf9, Sucla2, Otud4, Rab3a, Saraf, Ube2v2, Bex6, Lig4, Ocrl, Gria1, Copa, Napg, Spryd7,
Zer1, Acyp1, Angpt2, Farsa, Zhx3, Ndufs2, Gprasp1, Marcksl1, Sumo1, Cdk17, Smap1, Oga, Itih4, Rap2a, Cdc123, S100b, Gnaq, Dctn3, Rtca, Psph, Nsf, Nup88, Tcea2, Ywhae, Ppp3cc,
Scamp5, Slc30a9, Atp9a, Kat5, Tuba4a, Usp2, Muc3a, Lrrtm2, Hhla1, Siah2, Rab6a, Ppfia2, Hsp90ab1, Hip1r, Pitpnb, Parg, Tcf12, Ptpn3, Phldb1, Dpm1, Atp6v0c, Chd4, Slc17a7, Rraga, Phf1,
Uqcrfs1, Grin2a, Vdac3, Pcmt1, Akap6, Bsg, Map2k4, Pld3, Cdk5r1, Dync1i2, Cox7b, Trim44, Amd1, Atxn7l3b, Dnm1l, C1qbp, Kcnj6, Rap1gds1, Ntrk3, Auh, Wtap, Sspn, G3bp2, Fbxo28, Sorl1,
Ranbp9, Sc5d, Sumo3, Stk39, Ndufab1, Efna3, Psmd7, Ak6, Kif3c, Pfn2, Atxn7l1, Slc25a4, Rab14, Ube2n, Ppp3cb, Alg3, Brd8, Slc6a15, Calm3, Nrxn1, Cap2, Gigyf2, Gls, Ube2e3, Cox6a2,
Cdh13, Cntn2, Rnaseh2b, Tbcc, Hsp90aa1, Eola1, Acot7, Rgs4, Cox5a, Calm2, Rnf41, Ankmy2, Ube3a, Nrcam, Nptn, Ensa, Mycbp2, Immt, Ro60, Hspa8, Cers6, Rnmt, Vdac1, Crmp1, Gabrg2,
Dyrk2, Slc7a1, Cdc42ep4, Sema4f, Rhd, Inpp4a, Tesk1, Wbp2, Lbp, Plekhb2, Pafah1b1, Rad51c, Dtna, Vip, Myom1, Tmem94, Cdk7, Ube2m, Rab33a, Kifbp

Study: PMID:17101986
